Set: Temuterkib_NCI-H460
Species: Homo sapiens
Database: Harmonizome dataset Tahoe Therapeutics Tahoe 100M Perturbation Atlas
Description: Temuterkib perturbation in NCI-H460 cell line (Tahoe Therapeutics)
Set type: drug perturbation
Association: gene-drug perturbation associations by differential expression of gene following drug perturbation
Measurement: gene expression by RNA-seq

Increased expression (100):
HSP90AA1 MCL1 DST EEF2 HSP90AB1 HNRNPA1 PRELID2 TPM3 HNRNPA2B1 RAD51B HSPA8 DYNC1H1 ENO1 SMOC1 EEF1A1 IMMP2L LSAMP INTS6 EEF1G AKAP12 PKM PPP1R15A PTPRM RPL3 IGFBP3
MAML3 SLC2A3 DNAJC5 MSN GBE1 AUTS2 SQSTM1 CREB3L2 PRKN LDHA MYH9 HIVEP2 PM20D1 CTIF APLP2 ADARB2 NRXN3 POTEF BRD2 SDK1 HSP90B1 ANXA1 MYL6 RPL4 PCDH9
DPP10 B2M DENND1A XYLT1 PCDH15 WWOX NFE2L1 HNRNPA3 CTNNA1 VEGFA HYOU1 SVIL PCBP2 ITPK1 EIF4B MACF1 ZSWIM6 RPS17 EIF5 BNIP3L SET MTR HSPA9 EZR CTBP2
SOD2 IFIT2 SPTBN1 FAM168A RAPH1 TENM2 RPS2 RPS18 YWHAG TNFAIP3 FAT1 GRAMD1B LINGO2 AEBP2 GPC6 DNER KTN1 MAP7 SRRM2 ZC3HAV1 FAM107B PDE3A LAMC1 EIF4G1 PRKAR1A

Decreased expression (100):
GAPDH, GDA, CD55, NAMPT, CYP1B1, CDH11, TMSB10, TFPI2, TM4SF1, EFNA5, FN1, RASSF8, SPOCK1, SLC7A2, HSPA5, SMYD3, NPAS2, ADAMTS6, SEMA3A, ELL2, PLCB1, SLC7A11, NRCAM, SLC38A2, PDE4D,
NEK7, VIM, OSMR, SRGAP1, BMERB1, TFPI, TGFBI, RPS24, TXNRD1, LIMCH1, TRIO, FTL, DCBLD2, COL4A5, MYOF, RPL12, STC1, PTMA, RPLP1, KYNU, TPT1, ZEB2, GNAS, CTSC, CXCL8,
ENAH, RPL19, RBMS3, SLC25A37, NCOA7, SERPINE2, CSGALNACT1, PCBP3, ATAD1, INHBA, PHF20, S100A6, CD109, RTN4, SAMD4A, ASH1L, EIF4A1, TNPO1, FNDC3B, PRRC2C, BASP1, RPL26, WSB1, SOX4, MFF,
RTN1, PHLDB2, RPS19, NF1, LAMA1, SLC25A5, RPL34, NAP1L1, AGFG1, ASPH, AOPEP, NUCKS1, RBM39, RPL35A, FNDC3A, PRKD3, TAF1D, RPL36, ANKRD28, EIF1, SRGN, PDE10A, JMJD1C, RPS21, RPL32
